chlorzoxazone
Homo sapiens, DSigDB

Evidence: expression signature from Connectivity Map microarrays

Down in HL60 cells (1286):
AATF, ABHD10, ABHD14A-ACY1, ABHD17A, ABI1, ACAD8, ACADVL, ACLY, ACO2, ACSL3, ACTMAP, ACTN1, ACTR10, ACTR1A, ACTR2, ACY1, ADAM10, ADD3, ADGRA2, ADM, ADNP, ADNP2, ADRM1, AFG2B, AGO1,
AHCYL1, AIDA, AIF1, AIFM1, AK2, AKAP1, AKAP11, AKAP17A, AKR7A2, ALAS1, ALG6, ALG8, ALG9, AMD1, AMMECR1, AMZ2, ANAPC5, ANKHD1, ANKHD1-EIF4EBP3, ANXA1, AP2B1, AP5Z1, APH1A, API5, APLP2,
APOO, APP, APRT, ARF1, ARFGEF1, ARGLU1, ARHGAP19, ARHGEF7, ARID1A, ARIH1, ARL1, ARL2, ARMC1, ARMCX5, ARPC4, ARPP19, ASAP1, ASF1A, ASNSD1, ATF7IP, ATG101, ATG5, ATP2B4, ATP6V1C1, ATP6V1G2-DDX39B,
ATP8B4, ATR, ATXN2, AZU1, B3GNT2, BAG1, BAG2, BAG5, BAG6, BARD1, BATF3, BBLN, BCAP31, BCAT2, BCCIP, BCL11A, BCL2, BCLAF1, BET1, BICD2, BID, BLCAP, BLTP2, BNIP3, BNIP3L,
BPTF, BRAP, BRD2, BRIX1, BSG, BST2, BTAF1, BTF3, BTG1, BTG3, BTN3A2, BUB1, BUB3, BUD31, C11orf24, C2orf42, C5orf15, C5orf22, C6orf120, C8orf33, CACTIN, CAD, CADM1, CALM1, CALM2,
CALM3, CALU, CAMK2G, CAND1, CANX, CAPN2, CAPNS1, CAPRIN1, CASP1, CASP8AP2, CAT, CBFB, CBR1, CCDC22, CCDC47, CCDC51, CCL2, CCNB1, CCNB1IP1, CCND2, CCNG2, CCR2, CCZ1, CCZ1B, CD14,
CD302, CD33, CD46, CDC16, CDC20, CDC23, CDC42SE1, CDC5L, CDC6, CDCA8, CDK1, CDK19, CDK7, CDYL, CEBPG, CELF1, CENPF, CENPN, CEP350, CEP55, CEP57, CEP63, CEP76, CEPT1, CERK,
CFAP20, CFAP298, CHAF1A, CHD7, CHEK1, CHFR, CHMP4A, CHPT1, CIB1, CINP, CIRBP, CISD1, CLCN3, CLDN22, CLDND1, CLIC4, CLK3, CLK4, CLPP, CMAS, CNOT8, CNTRL, COCH, COG5, COMMD4,
COMMD9, COPA, COPS3, COPS5, COQ10B, CORO1C, COX17, COX20, COX5B, COX7C, CPAP, CPD, CPNE3, CPSF6, CPT2, CREB3L2, CREBBP, CRLF3, CROCCP2, CRYBG1, CRYZ, CRYZL1, CSNK1A1, CSNK1D, CSNK2A1,
CST7, CTBP1, CTBS, CTH, CTNNAL1, CTPS1, CUEDC2, CUL2, CUL3, CUL4A, CUTC, CXCL8, CXXC1, CYLD, CYP1B1, CYP51A1, CYTIP, DAD1, DAG1, DARS1, DCLRE1C, DCP1A, DCTD, DCUN1D4, DCXR,
DDX17, DDX19A, DDX19B, DDX23, DDX39A, DDX39B, DDX3X, DDX41, DDX52, DDX56, DEAF1, DERA, DESI2, DGUOK, DHPS, DHX15, DHX29, DHX30, DHX40, DHX8, DHX9, DIAPH1, DIAPH2, DIMT1, DLAT,
DLD, DLG1, DLGAP5, DNAJB1, DNAJB6, DNAJC7, DNAJC8, DNPEP, DNPH1, DONSON, DPAGT1, DPH3P1, DPY19L4, DPYSL2, DR1, DROSHA, DSTN, DTYMK, DUSP6, DUSP7, DUT, DVL2, DYNC1H1, DYNLT1, DYNLT3,
DYRK1A, E2F3, E2F6, EAF2, ECHDC1, ECI1, EDF1, EFCAB14, EFR3A, EHMT2, EIF1, EIF1AX, EIF2AK1, EIF2AK3, EIF2B3, EIF2D, EIF2S1, EIF2S3, EIF3D, EIF3H, EIF4A1, EIF4E2, EIF4G3, EIF5, EIF5A,
ELANE, ELAVL1, ELOVL6, EMC3, EMC7, EMP3, ENOSF1, ENSA, ENTPD4, EP400, EPB41L2, EPOR, EPRS1, ERI3, ERLIN1, ERP44, ESPL1, ESYT1, ETF1, ETFDH, ETNK1, ETV5, EVI2A, EXOC5, EXOSC10,
EXT2, EXTL2, EZR, FAF1, FAH, FANCI, FAR2, FBXL4, FBXO7, FBXO9, FBXW2, FDX1, FEN1, FES, FIRRM, FIS1, FKBP1A, FLII, FLNA, FMC1-LUC7L2, FMR1, FNBP4, FNDC3B, FOCAD, FOXJ3,
FOXN3, FOXO3, FPR1, FRYL, FTH1, FUCA1, FXR1, FXYD5, G3BP2, GABARAPL2, GAL, GALC, GALNT1, GALNT3, GALNT7, GANAB, GART, GATD3, GCA, GCFC2, GDE1, GDI2, GET1, GFPT1, GGPS1,
GIT2, GJA9, GJA9-MYCBP, GLIPR1, GLUL, GMFB, GMPS, GNB1, GNB5, GOLGA7, GOSR1, GPATCH2, GPHRA, GPHRB, GPN2, GRPEL1, GRSF1, GRWD1, GSE1, GSK3B, GSTK1, GSTP1, GTF2H1, GTF3C3, GTSE1,
GYG1, H1-10, H2AZ2, H2BC10, H2BC12L, H2BC4, H2BC6, H2BC7, H2BC8, H3-3A, HACD2, HADH, HARS2, HAUS4, HBP1, HCCS, HEBP2, HERC1, HEXB, HHEX, HLX, HMGCR, HMGXB4, HNRNPD, HNRNPDL,
HNRNPH3, HNRNPR, HNRNPUL1, HPF1, HPRT1, HS2ST1, HSD17B4, HSPA4, HSPH1, HTATIP2, IDE, IDH3B, IDI1, IGF2BP3, IKBKB, IKZF1, ILF3, IMPA2, ING2, ING3, INPP5B, IP6K2, IPO13, IPO5, IPO7,
IRAG2, IRS2, ISCA1, ITFG1, ITGA4, ITGB3BP, ITM2C, ITSN2, JAK1, JMJD1C, KAT5, KBTBD11, KCTD12, KCTD5, KDELR2, KDM1A, KDM3A, KDM5B, KIAA0232, KIAA0930, KIDINS220, KIF11, KIF15, KIF2C, KIF4A,
KLF13, KLHDC10, KLHDC2, KNTC1, KPNA4, KPNA6, KPNB1, LACTB2, LAMP1, LAMTOR2, LAMTOR3, LARP4B, LARS2, LCMT2, LCP1, LEPROTL1, LGALS8, LIMS1, LINC00273, LIPT1, LITAF, LMAN1, LMBRD1, LMNB1, LOC101060373,
LOC150776, LOC613037, LONP1, LPGAT1, LPL, LRIF1, LRP8, LRRC47, LRRD1, LRRK1, LSG1, LSM1, LSM12, LSM14A, LSM2, LSM4, LSM6, LSM7, LST1, LTA4H, LUC7L2, LXN, LY75-CD302, LYN, LYRM2,
LYRM4, M6PR, MACF1, MAD2L1BP, MAFF, MALT1, MAN2A1, MAP2K2, MAP3K11, MAP3K4, MAP3K7, MAP7D1, MAPK14, MAPKAP1, MAPRE1, MARCHF7, MARK3, MAT2A, MAT2B, MAU2, MBD4, MBNL1, MBTPS1, MCAT, MCCC1,
MCFD2, MCL1, MCM3, MCM3AP, MCM4, MCM5, MCUR1, ME2, MEA1, MEAF6, MED12, MED21, MED28, MEF2A, MEST, METTL3, MFAP1, MFF, MFNG, MGAT2, MIEF1, MIR1257, MIR3620, MIR3658, MIR4680,
MIR4691, MIR4707, MIR4745, MIS18A, MKI67, MLEC, MLH1, MLXIP, MORC3, MOSPD2, MPHOSPH6, MRFAP1L1, MRPL13, MRPL16, MRPL17, MRPL22, MRPL23, MRPL34, MRPL35, MRPL40, MRPL42, MRPL58, MRPS12, MRPS16, MRPS17,
MRPS22, MRPS30, MRPS31, MRPS35, MSH2, MSH6, MSL2, MTERF3, MTF2, MTMR1, MTMR9, MTPAP, MTREX, MUM1, MYCBP, MYG1, MYH9, MYL6B, MYOF, N4BP2L2, NAA35, NACC2, NAE1, NAP1L1, NARF,
NARS2, NAT10, NAV3, NBN, NCAPD2, NCBP1, NCBP2, NCF1, NCF1B, NCF1C, NCF4, NCK1, NDC1, NDUFA10, NDUFA13, NDUFA2, NDUFA6, NDUFA8, NDUFAF3, NDUFB7, NDUFS1, NDUFS3, NDUFS6, NDUFS7, NDUFS8,
NDUFV2, NEK4, NEMP1, NFATC1, NFATC3, NFE2, NFU1, NFYB, NGLY1, NIBAN1, NIPBL, NIT2, NMD3, NME4, NMT1, NNT, NOLC1, NOMO1, NOMO2, NOMO3, NOP14, NOP16, NPAT, NPC2, NPEPPS,
NPIPB11, NPIPB3, NPIPB4, NPIPB5, NPL, NQO2, NR2C1, NR3C1, NRAS, NRBF2, NREP, NRN1, NSFL1C, NT5DC2, NUDT21, NUP214, NUP50, NUP62, NUP88, NUP98, NUSAP1, NUTF2, NVL, NXT2, OGA,
OGFOD1, ORC5, ORMDL2, OTUB1, OXCT1, OXR1, OXSM, P2RX5-TAX1BP3, PAAF1, PAK2, PALB2, PAPOLA, PAPSS1, PARL, PARN, PARP2, PBK, PBX3, PCBP1, PCBP2, PCCB, PCK2, PCMT1, PDCD4, PDCD6,
PDHA1, PDSS1, PDXK, PEBP1, PEDS1, PEDS1-UBE2V1, PELO, PEX11B, PEX3, PEX7, PGRMC1, PHF10, PHF11, PHF3, PHIP, PHKB, PHKG2, PHLDA2, PI4KA, PIBF1, PICALM, PIK3C3, PIK3CB, PIK3CD, PIK3R4,
PIKFYVE, PIN4, PJA2, PKD2, PKP4, PLAGL1, PLOD3, PLPBP, PLXNA1, PLXNB2, PMPCA, PMS2P3, PNISR, PNN, PNPLA6, POGLUT2, POLR2E, POLR2J, POLR2K, POLRMT, POP4, POP5, PPID, PPIF, PPP1R2,
PPP1R3D, PPP1R7, PPP2CA, PPP2R3C, PPP3CA, PPRC1, PQBP1, PRDX2, PRDX6, PRIM2, PRKAR1A, PRKAR2B, PRKCD, PRKDC, PRKRA, PRMT1, PRP4K, PRPF3, PRPF31, PRPF40A, PRPF8, PRPS1, PRPS2, PRRC2A, PRTN3,
PSMA1, PSMA7, PSMB10, PSMB8, PSMB9, PSMC4, PSMD11, PSMD12, PSMD2, PSMD3, PSME3, PSTPIP1, PSTPIP2, PTBP1, PTGER4, PTPN11, PTPN12, PTPN22, PTPN4, PTPRC, PTPRO, PUDP, PUF60, PUM1, PUM3,
PWARSN, PWP1, QKI, QTRT1, RAB11A, RAB14, RAB1A, RAB21, RAB27A, RAB28, RAB2A, RAB3GAP1, RAB4A, RAB5B, RAB5C, RAB7A, RAB8A, RAB9A, RABAC1, RABEP2, RABGAP1L, RABGGTB, RAC1, RAD1, RAD23A,
RAD54B, RAE1, RAF1, RALBP1, RALY, RANBP2, RANBP6, RANBP9, RAP2C, RAPGEF2, RASGRP2, RASSF1, RASSF2, RASSF4, RBBP4, RBCK1, RBM10, RBM12, RBM15, RBM3, RBM42, RBMS1, RC3H2, RCC1L, RCHY1,
RCOR1, REEP5, RER1, RETREG1, RFC3, RFC5, RFK, RFXANK, RGL2, RGS10, RGS2, RIDA, RIOX2, RIT1, RMDN1, RMND5A, RNASE6, RNASEH1, RNF111, RNF14, RNF216, RNF34, RNF41, RPL38, RPN2,
RRAGD, RREB1, RRM1, RRM2, RRP7A, RRP8, RSL1D1, RSRC1, RSRC2, RSRP1, RTCA, RTCB, RTN3, RUVBL1, RXRA, RYBP, S100A12, S100A6, S100A8, S100PBP, SAMM50, SAP30BP, SART3, SAT1, SATB2,
SCAF8, SCCPDH, SCO2, SCP2, SDF4, SEC23IP, SEC31A, SEC63, SELENOT, SENP6, SEPHS1, SEPTIN2, SERINC3, SERPINB1, SERTAD2, SET, SETD5, SETP4, SF1, SF3A1, SF3A3, SH3BGRL, SH3BGRL3, SHMT2, SHOC2,
SINHCAF, SKIC3, SKP1, SLC16A1, SLC16A3, SLC19A2, SLC1A4, SLC25A32, SLC27A2, SLC2A14, SLC2A3, SLC35A5, SLC35B1, SLC35E1, SLC38A7, SLC39A6, SLC39A8, SLC4A1AP, SLC7A1, SLC9A6, SLF2, SLIRP, SLX1A-SULT1A3, SLX1B-SULT1A4, SMAD2,
SMAD7, SMARCA2, SMARCA4, SMC3, SMCHD1, SMIM8, SMPD4, SMURF2, SNORA48, SNORA67, SNORD10, SNORD107, SNORD84, SNRK, SNRPE, SNRPF, SNRPN, SNURF, SNW1, SNX1, SNX2, SNX4, SNX6, SON, SORD,
SOX4, SPDYE2, SPEN, SPG11, SPG21, SPHAR, SPTAN1, SPTBN1, SPTSSA, SQLE, SQSTM1, SRM, SRP54, SRP72, SRPK2, SRRM1, SRSF10, SRSF4, SRSF5, SRSF6, SRSF7, SS18, SSR1, SSRP1, ST3GAL6,
STAG2, STAT1, STAU1, STK10, STK3, STK38L, STOML2, STX12, STX16, STX3, STX6, STX8, SULT1A3, SULT1A4, SUMO1, SUMO2, SUPT4H1, SWAP70, SYF2, SYNCRIP, SYPL1, TACC1, TACO1, TAF10, TAF12,
TAF4, TARS1, TAX1BP1, TAX1BP3, TBC1D15, TBC1D31, TBC1D5, TBCB, TBL1XR1, TBPL1, TCFL5, TDG, TECR, TERF1, TFAM, TFB2M, TFCP2, TGDS, TGIF1, TGOLN2, THAP12, THEMIS2, THG1L, THOC1, THOC6,
TIMM10B, TIMP1, TIPRL, TKT, TLK1, TM2D3, TM9SF1, TM9SF2, TMCO1, TMED10, TMED2, TMED3, TMEM106B, TMEM131L, TMEM135, TMEM147, TMEM168, TMEM184B, TMEM208, TMEM223, TMEM230, TMEM248, TMEM267, TMEM33, TMEM35B,
TMEM41B, TMEM50B, TMEM80, TMEM97, TMX1, TMX2, TNF, TNFRSF12A, TNPO1, TNPO3, TNS3, TOB2, TOMM70, TOR1A, TOR1AIP1, TOR3A, TOX4, TPD52, TPGS2, TPP2, TPR, TPST2, TRA2B, TRAM1, TRAPPC12,
TRAPPC2L, TRAPPC3, TRAPPC4, TRIM14, TRIM27, TRIM28, TRIM37, TRIM44, TRMT1, TRRAP, TSC22D2, TSEN2, TSG101, TSN, TST, TTC13, TTC19, TTC3, TTC3P1, TTC4, TTF1, TTI2, TTLL12, TUBG1, TUG1,
TVP23B, TXLNA, TXNRD1, U2SURP, UBA6, UBAP2, UBE2B, UBE2D2, UBE2H, UBE2J1, UBE2M, UBE2S, UBE2V1, UBE3A, UBE4A, UBQLN2, UBR4, UBR7, UBXN4, UBXN8, UCHL5, UCK2, UCKL1, UFSP2, UNC50,
USP1, USP16, USP24, USP3, USP4, USP48, USP7, USP8, USP9X, UTP14C, UTP25, UTP3, UXT, VAMP3, VAPB, VBP1, VDAC1, VDAC3, VEZF1, VLDLR, VPS11, VPS13B, VPS35, VPS51, VPS72,
VRK2, WAC, WAPL, WARS1, WARS2, WBP1L, WBP4, WDR1, WDR18, WDR26, WDR37, WDR43, WDR46, WDR48, WDR7, WDR83OS, WIPI2, WT1, WTAP, WWC2, WWP1, XRCC5, YIPF5, YWHAH, YWHAQ,
YWHAZ, ZC3H4, ZDHHC17, ZEB1, ZFAND1, ZFAND5, ZFC3H1, ZFP36L2, ZFR, ZMIZ1, ZMYM2, ZMYM4, ZMYM6, ZMYND11, ZNF106, ZNF124, ZNF148, ZNF22, ZNF24, ZNF26, ZNF266, ZNF281, ZNF282, ZNF430, ZNF451,
ZNF518A, ZNF593, ZNF638, ZNF638-IT1, ZNF91, ZNHIT3, ZNRD2, ZPR1, ZPR1P1, ZSCAN9, ZWILCH

Up in HL60 cells (455):
A4GALT, ABO, ADCY1, ADD1, ADORA1, AGAP2, AGER, AK1, ALB, ALDH1L1, ALDOAP2, ALPG, ALPI, ALPP, ALS2CL, ALX3, ANGPTL2, ANK1, AP1M2, APOBEC3F, ARHGEF4, ARTN, ASB12, ASCL1, ATF5,
ATOSB, ATP6V0A1, ATP6V0E1, ATP8B2, AVPR2, B4GALT1, BAZ1B, BCL2L1, BIRC7, BMPR2, BORCS6, BRDT, C1orf105, C1orf116, CACNA1A, CACNA2D2, CACNG3, CACNG5, CALB2, CALD1, CAMK2B, CASKIN2, CASQ2, CBARP, CC2D1A,
CCDC70, CCKBR, CCL1, CCL24, CCL27, CD209, CD300A, CD7, CD79B, CDHR5, CDK18, CDKL2, CFAP410, CGB3, CGB5, CGB7, CGB8, CHD5, CHI3L1, CHPF, CHRD, CHRNA3, CLC, CNKSR1, CNN1,
COL18A1, COL6A1, COPZ2, CORO1B, CORT, COX6B1P3, COX7A1, CPM, CR1, CREBZF, CRP, CSF1, CTAG2, CXADR, CYP26A1, CYP2C9, CYP2D6, CYP4F2, CYSLTR2, DAPK2, DBNDD1, DCT, DCTN1, DDC, DEFA4,
DGCR6L, DLG4, DLX2, DNAH2, DNAI1, DNAJB2, DOHH, DOK4, DPF3, DPP4, DSPP, DTX2, DUSP9, DYNC1I1, DYRK1B, EBI3, EDA2R, EDNRA, EEF1DP5, EGR1, ELF3, EPHB3, EPN2, EPN2-IT1, ERG28,
ERV9-1, EXD3, F7, FAAH, FAM131A, FASN, FBXO17, FETUB, FGA, FGF22, FGF5, FGFR2, FGFR3, FMO2, FMO4, FOXF1, FRS3, FSD1, FST, FUT5, GABRD, GAD1, GAMT, GAS2L1, GBX2,
GFM1, GIT1, GJA3, GJB1, GLP1R, GLS2, GNAO1, GNAS, GNL1, GOLGA8A, GP1BB, GPC1, GPR37L1, GRIA3, GRIK5, GRIN2B, GUCY1B1, GYG2, H2AC10P, HAB1, HABP4, HAMP, HDLBP, HEY1, HIC2,
HLA-DPA1, HMGCS2, HNRNPA1P31, HOXA10, HOXC6, HOXD9, HRH3, HTR1E, HTR5A, HTR7, IBSP, ICA1, IDS, IFNA14, IGF1, IGF2-AS, IGFBP5, IGH, IGK, IGKC, IGLV3-19, IGSF9B, IL3RA, INTS1, IQSEC1,
ITGA2B, ITGAM, ITPR3, IZUMO4, JPH3, KANK2, KANK3, KCNF1, KCNJ5, KCNK10, KCNQ1DN, KDM4B, KIAA0485, KIF25, KIR2DL2, KIR3DX1, KLK2, KLRD1, KRT33A, LAMA2, LAMA4, LCN1, LDB3, LDLRAD4, LILRA4,
LILRP2, LLGL1, LMCD1, LMNA, LOC100287590, LOC100507630, LOC101060181, LOC441259, LOC79999, LTBP4, MAG, MAP1A, MAP1LC3C, MAP2K7, MAPK14, MAPK8IP3, MAPRE3, MEG3, MEGF6, MEP1B, MIIP, MIR9-1HG, MMP16, MMP25, MORN1,
MRTFA, MS4A1, MTARC2, MTMR3, MTMR8, MUC4, MUC5AC, MUC8, MUSK, MX1, MYH14, MYRF, MZF1, NAT2, NCAM1, NCAN, NCR3, NENF, NF2, NGB, NKX2-1, NKX6-1, NPY2R, NR1D1, NR2E3,
NR2F1, NRG1, NUDCD3, NUP214, OAS1, OLFM1, OPRL1, PACRG, PAGE4, PALLD, PAPPA2, PARVB, PCDHB12, PCDHB13, PCDHB6, PCP4, PDE6D, PDGFRA, PDLIM4, PDX1, PGLYRP4, PHF7, PIP4K2C, PKLR, PLD2,
PLEK2, PMS2P1, PMS2P5, PMS2P6, POM121, POU3F4, PP14571, PPIL6, PRB1, PRB3, PRB4, PRH1, PRH1-PRR4, PRH2, PRM1, PRMT2IP, PSEN2, PSMD4, PSPN, PTCRA, PTGDR2, PTGER1, PTGER3, PYY2, RAB11B,
RAB2A, RAB40A, RAB40B, RAB40C, RAD52, RANBP1, RARB, RASA3, REM1, RGL1, RGS12, RHBDD3, RHCG, ROPN1B, ROR2, RPLP2P1, RPS4XP3, RPS6KA6, RRAD, RUFY3, SBNO2, SCG2, SCNN1A, SCT, SCTR,
SEBOX, SEC14L2, SELENBP1, SEPT5-GP1BB, SEPTIN5, SERPINF1, SFN, SFTPC, SGF29, SLC11A1, SLC12A4, SLC22A6, SLC28A3, SLC37A1, SLC48A1, SLC4A4, SLC6A11, SLC9A2, SLCO2B1, SLCO3A1, SLIT3, SMARCA2, SMARCE1P2, SMPX, SNCA,
SNCAIP, SOX2, SPAG11A, SPAG8, SPATA2L, SPINK2, SPRR1A, SPRR2B, SPTBN2, SRPK3, SRY, ST14, STAB2, STMN2, SVEP1, TBX1, TBXA2R, TDRD12, TECTA, TEDAR, TF, TFF1, TFF2, THAP3, THBS1,
THRA, TLE6, TLR5, TMEM151B, TMEM259, TNFRSF11A, TNFRSF25, TNP2, TNXB, TONSL, TOX4, TPM1, TPM2, TPO, TPSAB1, TPSB2, TRAPPC9, TRIM2, TRIM31, TRPV4, TSPO2, TTC39A, TTLL1, TTLL5, TUBB7P,
TUBGCP2, TUT1, UCP3, UROD, VAC14, VAX2, VGF, VN1R1, VPS9D1, VRTN, VTN, WFDC8, WIZ, XCL1, XCL2, XRCC4, YIPF2, ZC3H13, ZC3H7B, ZDHHC11, ZDHHC11B, ZFPL1, ZMIZ2, ZNF205, ZNF44,
ZNF440, ZNF444, ZNF467, ZNF688, ZP2

Down in PC3 cells (1):
- APP (amyloid beta precursor protein)

Up in PC3 cells (2):
- RAD23B (RAD23 nucleotide excision repair protein B)
- RCC1 (regulator of chromosome condensation 1)
